Git1 Contributes Regulating Inflammatory GSE144739 1
Mus musculus, Enrichr library RNAseq Automatic GEO Signatures Mouse

Study: GSE144739
Set type: genes differentially expressed between conditions of a GEO RNA-seq study

Up-regulated or higher (249):
Oas1g Lancl3 Rnf128 Syne1 Negr1 Cd34 Lyplal1 Cadm1 Ccnf Ccl7 Nes Cenpk Ccl22 Ccl2 Hells Igf2bp2 Ly6a Fam78b Dner Ntrk2 Dio2 Yy2 Otub2 Adpgk Flrt2
Ccsap Gm6206 Ticrr Lrrc4 Cdca7 Ndc80 Plk2 P2ry10b Dgcr8 Clic4 Mcm3 Gdf3 Npy Ifi213 Bcl6b Cpsf6 Itgal Kcnn4 CH25-588N10.2 Nanos1 Mcm6 Brca1 Gpr55 Spag5 Ccnd2
Ifi44 Col4a5 Mcm5 Cpe Racgap1 F830016B08Rik Mid1 Zfp781a Ska2 Ska3 Emp2 Tuba1b Scd2 Pclaf Cpne8 Adcy2 Ybx3 Etv5 Cdk14 Timeless Fpr1 Prdm5 Rgs1 Dhrs9 Pecam1
Ccne1 Gpr18 BC030867 Rasgef1b Ubash3b Ifi208 Fgf13 Ly6e Lpl Skil Efr3b Chst3 Slco3a1 Aunip Lyz1 Lrp8 Bub1b Kcnj2 Nop56 Jag1 Chek1 Fads2 Pim2 Fgl2 Fbxo48
Ccnb1 Gsdme Timp3 Rnf138 Ust 3830403N18Rik Mcm10 Lmnb1 Timm8a1 Shisa9 Rrm2 Cdc7 Clspn Lig1 Gm42718 Ppa1 Gm10033 Sfxn5 Slc7a1 Sox4 Ptprm Rad54b Cd24a Zfp938 Sqle
Myo1e Cd300e Kntc1 Rgcc Tmem176a Fcgr1 Rasgrp1 Phgdh Bard1 Zgrf1 Hmga2 Acod1 Zfp781b Qpct Gpr31b Tmed5 Tacc3 Mcm2 Zwilch Rtn1 Npas4 Depdc1a Trmt61a Marco Cdkn2b
Edil3 Rad51ap1 Sirpb1a mt-Atp8 Zmynd15 Siglece Gm15276 Ifi206 Pea15a Ccne2 Gpr171 Ankle1 Gm37515 Chst11 Plau Pbk Clec2g Mcm4 Neil3 Dusp1 Ptger4 Zranb3 Shc2 Mt3 Orc1
Gm15446 Hpf1 Ccna2 Gm4924 Col18a1 Zeb1 Cd55 Serpinb6b St8sia6 Cd72 Tpx2 Slc13a3 Dcstamp Cd5l Gm20939 Mybl2 Esco2 Bhlhe40 Uhrf1 GM21897 Hbegf Il1b Tes Vrk2 Asf1b
Ccr3 Sncaip Rad54l Slamf9 Ptchd1 Ect2 Zfp930 Cdc45 Angptl2 Rad51 Nptx1 Melk Mthfd2 Dst Dhcr24 Fos Scd1 Igsf9 Pole Spp1 Dusp4 Psat1 Dcbld2 Fat3 Glrx
Asb2 Erdr1x Irf7 Spred2 Cmpk1 Pcp4l1 Adra1a Pcdh7 Mtfr2 Cxcl16 Nkain1 Hmmr Pald1 Dhfr Fcrl5 Gpr82 Rtp4 Slc25a13 Pcna Ifit3b Cx3cr1 Hirip3 Ccnd1 Ctps1

Down-regulated or lower (250):
Mex3b, Neil2, Tctn3, Tlr5, H2-T11-ps, Uty, Atosa, Slc37a1, Bcas3, Bst1, Slc46a3, Stat5a, Ighm, Lpin1, Stom, Zbed3, Irf4, Tslp, Serinc5, Pdgfc, F10, Dpm1, F13a1, Ltc4s, Sec14l1,
Card6, H2-DMb1, Map4k4, Gstt3, Gstm2, Glis3, Gabbr2, Frat1, Il16, Rpl3, Ube2h, Palm, Asb4, Akap13, Cps1, Rell1, Per3, Mgst1, Trpv4, St3gal4, Dip2b, Ciita, Ephx1, Hoga1, Agtrap,
Cd33, Snx29, Kcnip3, Dock9, Capn11, Arsg, Fbxw4, Kdm5d, Mettl27, Unc5a, Cyp27a1, Ccl24, Maml2, Peli2, Plekhg5, Rhbdf1, Cpt1a, Cables1, Gm9522, Gadd45a, Klk1b11, Kif13b, Kif3a, Sema4a, Ypel2,
Mapre2, Man1c1, Acss1, Osbpl2, St14, Rab3a, Slc49a4, Chst15, Selenbp1, Lsp1, Slc25a51, Ang, Wdr45, Card10, Syne2, Lyz2, Slc17a9, Cd300a, Dbp, Cmklr1, Tmem229b, Il4, Pygl, Ctse, Grap,
Atg16l2, Padi4, Spaca9, Sidt2, Cnrip1, Ifi27, Gypc, Sema4b, Ssh2, Map2k6, Gpr157, Grtp1, Tef, Gimap6, Rnf180, Clec10a, Mgl2, Tmc8, Frat2, Ubn1, Mxi1, Atp2a3, Kbtbd11, Tns1, Stab1,
Wipi1, Zkscan17, Gpx3, Gm10384, Cacnb3, Arfgap3, Hoxb3, Sorbs3, Gabarapl1, Asb10, Ctns, Adgrf1, Ddx3y, Sec16b, Mtus1, Slc36a1, Creb3l2, Ramp1, Trim16, Arid3a, Cbfa2t3, Rbpms, Cenpa, Gapt, Chp2,
Arhgef4, Ednrb, Mlec, Nxpe5, Tfap4, Rab11fip5, Hsd17b14, Mical1, Ap2a2, Sort1, Nr1d1, Rpain, Zfp658, Cttn, Inpp4a, Man2a2, Gab1, Slc26a11, Alox5, Hpse, Pck2, Ripor2, Il6ra, Ier3, Sec24d,
Dgka, Txndc5, Sord, Tnfrsf17, AF529169, Sgip1, Unc119b, Gstm1, Lysmd1, Adgre5, Fcna, Pacs1, Kank2, Gsto1, Emilin1, Litaf, Nrg2, Suox, Trim6, Arhgef37, Cd163, Dcaf12, Sema6d, Il17ra, Slit1,
Klf11, Zmat3, Narf, Map3k5, Pde2a, Dtx3, Fnip2, Lzts2, Acy1, Sec61a1, Pram1, Cbx2, Mcf2l, Ndst1, Prkag2, Stard8, Tgfbi, Rasa3, Mxd1, Gm9920, Itga3, Fh1, Siglech, Epor, Eif2ak3,
Gm28778, Dedd2, Ddx17, F7, Tgfbr2, Rassf3, Chac1, Apba1, Anxa2r1, Samd4, Igf1r, Eps8, Ern1, Pink1, Gas6, Wdfy1, Pilra, Marveld1, Tcp11l2, Eif2s3y, Pan2, Dusp22, Abhd4, Setd7, Vwf
